Organism: Rattus norvegicus
Source: Enrichr library TG GATES 2020
Set type: genes differentially expressed in rat or human cells and tissues after a compound
Resource: https://toxico.nibiohn.go.jp/english/

Genes (316):
Acaca, Acer2, Acly, Acot2, Acsl5, Acsm2, Adamts9, Adh4, Adora2b, Adss1, Agpat3, Aig1, Akap5, Akr7a3, Aldh1b1, AMD2, Amigo3, Anxa7, Apbb3, Apol7a, Arhgap11a, Arhgef26, Arl6ip1, Asf1b, Asns,
Aspm, Aurkb, Baz1a, Birc5, Bmf, Btg2, Bub1, Bub1b, Ccdc77, Ccna2, Ccnb1, Ccnb2, Ccnf, Cdc20, Cdca2, Cdca3, Cdca5l1, Cdca8, Cdk2ap2, Cdkn2c, Cdkn2d, Cdkn3, Cenpf, Cenpi, Cenpw,
Chek1, Chmp4c, Chordc1, Chpt1, Cibar1, Cited2, Cks2, Cmtm6, Cmya5, Col6a3, Cpt1a, Cpt2, Crat, Csrp1, Cxcl13, Cyp26b1, Cyp2j4, Cyp2t1, Cyp8b1, Dcn, Dctpp1, Ddhd1, Ddhd2, Decr1, Depdc1,
Dixdc1, Dlgap5, Dnajb11, Dnajc9, Dscc1, Duoxa1, Dusp1, Dut, Ech1, Eci1, Ect2, Lbp, Elapor1, Elovl5, Elovl6, Eml4, Epha4, Esco2, Espl1, Exph5, Ezh2, Fabp2, Fabp5, Fads2, Fasn,
Fgf21, Fgl1, G0s2, Gde1, Gins4, Glyatl2, GM4961, Gmppb, Gpcpd1, Gpr146, Gsta3, Gulo, H1f0, H6pd, Herpud1, Hes6, Hmgn2, Hmmr, Hnrnpa1, Hnrnpdl, Hsd11b2, Hsdl2, Hspa4l, Hsph1, Hyls1,
Hyou1, Ier2, Ifi27l2a, Il6st, Inhba, Ip6k2, Irak1bp1, Irs3, Isyna1, Itga2b, Itgae, Jak3, Jun, Kif11, Kif18a, Kif18b, Kif20a, Kif20b, Kif22, Kif23, Kifc1, KIS2, Knstrn, Kyat1, Cdk1,
Lgals9, LOC100912093, LOC102547700, Lrp2, Luc7l1, Mad2l1, Map7d1, Mbp, Mcm4, Mcm6, Mdp1, Meis1, Melk, Meox2, Mid1ip1, Mki67, Mms22l, Mnd1, Mpzl2, Mthfr, Mtmr4, Mtmr7, Mybl1, Myl9, Nadsyn1,
Nampt, Naprt, Ncapd2, Ncaph, Nfe2l2, Nqo1, Nr0b2, Nr1d1, Nr1d2, Nrbp2, Nuf2, Nus1, Nusap1, Osbpl11, P4ha1, Palm2akap2, PANC2, Paqr9, Parpbp, Pbk, Pclaf, Pcna, Pde4b, Pde4dip, Pelo,
Pex11a, Pklr, Pla2g12a, Pla2g2a, Pld1, Plk1, Ppara, Ppm1k, Ppm1l, Prc1, Prcp, Prelid2, Proser2, Prr5, Prxl2b, Psma7, Ptgis, Ptgr1, Ptprf, Pttg1, Pygl, R3hdm2, Rab30, Racgap1, Rad51b,
Rapgef4, Rarb, Rbl1, Rbm39, Rcan1, Rfc4, Rpa1, RPS4L, Rrm1, RT1-S3, Sack1d, Scd, Sdf2l1, Serpina3m, Serpina6, Sgk1, Sgo1, Shcbp1, Siae, Sik3, Slc13a3, Slc13a4, Slc22a5, Slc25a25, Slc2a5,
Slc34a2, Slc35e3, Ca1, Slc44a1, Slc4a4, Slc6a9, Smad7, Smc2, Smc4, Smpd3, Sox4, Spag5, Spc24, Spc25, Spon2, Stac3, Stambpl1, Stat3, Steap3, Tacc3, Tatdn3, Tcf19, Tef, Thnsl1, Thrsp,
Timeless, Tk1, Tle1, Tmed3, Tmem218, Tmem64, Tmem9, Tnfsf13, Tom1l2, Top2a, Tor3a, Trib3, TRIM34B, Trim36, Trim59, Tsc22d1, Tstd3, Ttc13, Ttk, Tubb5, Tubb6, Txndc5, Txnrd1, Ube2c, Ubxn8,
Ugdh, Ugt2b, Usf2, Vnn1, Vrk1, Vwa8, Wnk1, Xiap, Zfp189, Zfp266, Zfp367, Zfp874b, Zfp955a, ZNF436, ZNF638, Zwilch

Gene list: 24hr bromoethylamine
